LJP006 BT20 24H-GSK-1059615-3.33
Homo sapiens, Enrichr library LINCS L1000 Chem Pert

Set type: genes differentially expressed after treatment with a drug or compound
Resource: https://clue.io/

Up-regulated or higher (148):
ABHD4, ACKR3, ADD3, AKAP8L, AMPD3, ANKRD10, ARHGEF12, AZGP1, BAZ2B, BTG1, C14orf132, CA11, CALCOCO1, CAMLG, CARS1, CCDC28A, CCL20, CCL4, CCNG2, CDK19, CDKN1B, CEACAM1, CEACAM6, CFB, CHI3L1,
CHN2, CLEC2B, COL3A1, CP, CPD, CYLD, CYTH1, DAZAP2, DEPP1, DNAJC12, ECHDC2, EGFR, EPCAM, ERBB3, ERBB4, FAM8A1, FAP, FAXDC2, FGG, FGL1, FKBP1B, FMO5, FOXN3, FOXO4, GABARAPL1,
GABRP, GATA3, GLUL, GOLGA8H, GPM6B, GPR137B, GRN, H1-2, H2AC6, H2BC12, H2BC5, H3C10, HBP1, HCLS1, HDAC5, HDAC6, HECA, HLA-E, HOOK2, HSD17B11, IDS, IL17RB, IL1R1, INPP4B, INSR,
IRS2, KIF14, KLHDC2, KLHL24, LGALS8, LINC00342, LOC728855, LRP10, LXN, LY75, MACF1, MARF1, MCF2L, MT1E, MT1F, MT1G, MT1H, MT1HL1, MT1X, MTMR11, MTSS1, MUC16, MXI1, N4BP2L1, NAV2,
NBR1, NFATC3, PCK1, PIK3IP1, PJA2, PLCB1, PLEKHB1, PMEL, POSTN, RAB17, RASGRP1, RB1CC1, RBM47, RBP1, RNASE4, RTN2, SAMSN1, SAT1, SCAMP1, SCG5, SELENOP, SERPINF1, SEZ6L2, SHOX2, SLC35E2B,
SOX4, ST6GAL1, STAT6, STMN2, SYNJ2, SYT1, TANK, TF, TFAP2A, THBS1, TMEM59, TMSB15A, TMT1A, TNFSF10, TPBG, TPP1, TRPM4, TSC22D3, TXNIP, WDTC1, WIPI1, YPEL5, ZSWIM8

Down-regulated or lower (143):
- CDC6 (cell division cycle 6)
- CTPS1 (CTP synthase 1)
- GALE (UDP-galactose-4-epimerase)
- FLRT3 (fibronectin leucine rich transmembrane protein 3)
- MSMO1 (methylsterol monooxygenase 1)
- HSPD1 (heat shock protein family D (Hsp60) member 1)
- PGK1 (phosphoglycerate kinase 1)
- JPT1 (Jupiter microtubule associated homolog 1)
- TPK1 (thiamin pyrophosphokinase 1)
- ENO1 (enolase 1)
- SERBP1 (SERPINE1 mRNA binding protein 1)
- RRS1 (regulator of ribosome synthesis 1)
- PI3 (peptidase inhibitor 3)
- RRM2 (ribonucleotide reductase regulatory subunit M2)
- TIMM13 (translocase of inner mitochondrial membrane 13)
- TYMS (thymidylate synthetase)
- EMG1 (EMG1 N1-specific pseudouridine methyltransferase)
- DLC1 (DLC1 Rho GTPase activating protein)
- PSMD11 (proteasome 26S subunit, non-ATPase 11)
- ANXA2 (annexin A2)
- VIM (vimentin)
- SERPINE2 (serpin family E member 2)
- EIF1AX (eukaryotic translation initiation factor 1A X-linked)
- ODC1 (ornithine decarboxylase 1)
- CSE1L (chromosome segregation 1 like)
- BNIP3 (BCL2 interacting protein 3)
- CDC25A (cell division cycle 25A)
- WNT5A (Wnt family member 5A)
- SRM (spermidine synthase)
- RPP40 (ribonuclease P/MRP subunit p40)
- MCM6 (minichromosome maintenance complex component 6)
- RIOX2 (ribosomal oxygenase 2)
- PRMT1 (protein arginine methyltransferase 1)
- EIF2S1 (eukaryotic translation initiation factor 2 subunit alpha)
- TMEM109 (transmembrane protein 109)
- PNP (purine nucleoside phosphorylase)
- MYBL2 (MYB proto-oncogene like 2)
- NOLC1 (nucleolar and coiled-body phosphoprotein 1)
- TUBB6 (tubulin beta 6 class V)
- S100A7 (S100 calcium binding protein A7)
- PON2 (paraoxonase 2)
- IGKV1-5 (immunoglobulin kappa variable 1-5)
- PFKP (phosphofructokinase, platelet)
- CTSZ (cathepsin Z)
- BAG2 (BAG cochaperone 2)
- DTL (denticleless E3 ubiquitin protein ligase adapter)
- HSP90AB1 (heat shock protein 90 alpha family class B member 1)
- MALL (mal, T cell differentiation protein like)
- AK4 (adenylate kinase 4)
- RRP15 (ribosomal RNA processing 15 homolog)
- P3H2 (prolyl 3-hydroxylase 2)
- PMP22 (peripheral myelin protein 22)
- MRTO4 (MRT4 homolog, ribosome maturation factor)
- NPR3 (natriuretic peptide receptor 3)
- NOP16 (NOP16 nucleolar protein)
- CDK4 (cyclin dependent kinase 4)
- WDR3 (WD repeat domain 3)
- MRPS7 (mitochondrial ribosomal protein S7)
- KRT18 (keratin 18)
- COX11 (cytochrome c oxidase copper chaperone COX11)
- HAPLN1 (hyaluronan and proteoglycan link protein 1)
- KLF4 (KLF transcription factor 4)
- CENPU (centromere protein U)
- TLCD3A (TLC domain containing 3A)
- BZW2 (basic leucine zipper and W2 domains 2)
- YWHAE (tyrosine 3-monooxygenase/tryptophan 5-monooxygenase activation protein epsilon)
- IMPDH2 (inosine monophosphate dehydrogenase 2)
- MCM3 (minichromosome maintenance complex component 3)
- STRA13
- AXL (AXL receptor tyrosine kinase)
- COTL1 (coactosin like F-actin binding protein 1)
- TPM1 (tropomyosin 1)
- PGM1 (phosphoglucomutase 1)
- MCM10 (minichromosome maintenance 10 replication initiation factor)
- PAICS (phosphoribosylaminoimidazole carboxylase and phosphoribosylaminoimidazolesuccinocarboxamide synthase)
- MTCH2 (mitochondrial carrier 2)
- CYB5A (cytochrome b5 type A)
- CYCS (cytochrome c, somatic)
- COL4A2 (collagen type IV alpha 2 chain)
- MRPL12 (mitochondrial ribosomal protein L12)
- KCTD12 (potassium channel tetramerization domain containing 12)
- S100A10 (S100 calcium binding protein A10)
- MRPL24 (mitochondrial ribosomal protein L24)
- SNRNP25 (small nuclear ribonucleoprotein U11/U12 subunit 25)
- MYL9 (myosin light chain 9)
- MRPL3 (mitochondrial ribosomal protein L3)
- FHL1 (four and a half LIM domains 1)
- ABCE1 (ATP binding cassette subfamily E member 1)
- IARS2 (isoleucyl-tRNA synthetase 2, mitochondrial)
- TSR1 (TSR1 ribosome maturation factor)
- CAVIN1 (caveolae associated protein 1)
- PITRM1 (pitrilysin metallopeptidase 1)
- DLD (dihydrolipoamide dehydrogenase)
- MTHFD1 (methylenetetrahydrofolate dehydrogenase, cyclohydrolase and formyltetrahydrofolate synthetase 1)
- TNNC1 (troponin C1, slow skeletal and cardiac type)
- WDR77 (WD repeat domain 77)
- RUVBL1 (RuvB like AAA ATPase 1)
- SPRR1A (small proline rich protein 1A)
- NDNF (neuron derived neurotrophic factor)
- SKP2 (S-phase kinase associated protein 2)
- SLPI (secretory leukocyte peptidase inhibitor)
- RANBP1 (RAN binding protein 1)
- TPI1 (triosephosphate isomerase 1)
- ATP1B1 (ATPase Na+/K+ transporting subunit beta 1)
- CSRP1 (cysteine and glycine rich protein 1)
- PPARG (peroxisome proliferator activated receptor gamma)
- PEX3 (peroxisomal biogenesis factor 3)
- PLBD1 (phospholipase B domain containing 1)
- RAN (RAN, member RAS oncogene family)
- TRIP13 (thyroid hormone receptor interactor 13)
- LOC100505650
- FASN (fatty acid synthase)
- NPM1 (nucleophosmin 1)
- SFN (stratifin)
- CCT2 (chaperonin containing TCP1 subunit 2)
- C1QBP (complement C1q binding protein)
- TUBG1 (tubulin gamma 1)
- GPI (glucose-6-phosphate isomerase)
- PDSS1 (decaprenyl diphosphate synthase subunit 1)
- DCTPP1 (dCTP pyrophosphatase 1)
- HSPH1 (heat shock protein family H (Hsp110) member 1)
- NOC3L (NOC3 like DNA replication regulator)
- NOP56 (NOP56 ribonucleoprotein)
- HSPA8 (heat shock protein family A (Hsp70) member 8)
- MLF1 (myeloid leukemia factor 1)
- METTL1 (methyltransferase 1, tRNA methylguanosine)
- S100A9 (S100 calcium binding protein A9)
- TFRC (transferrin receptor)
- TIPIN (TIMELESS interacting protein)
- MAK16 (MAK16 homolog)
- FABP5 (fatty acid binding protein 5)
- KRT13 (keratin 13)
- PXDN (peroxidasin)
- CCND1 (cyclin D1)
- CAV2 (caveolin 2)
- MFAP5 (microfibril associated protein 5)
- S100A8 (S100 calcium binding protein A8)
- PSMG1 (proteasome assembly chaperone 1)
- LAPTM4B (lysosomal protein transmembrane 4 beta)
- FOSL1 (FOS like 1, AP-1 transcription factor subunit)
- FEN1 (flap structure-specific endonuclease 1)
- NRG1 (neuregulin 1)
- NME1 (NME/NM23 nucleoside diphosphate kinase 1)
